Organism: Homo sapiens
Source: Enrichr library LINCS L1000 Chem Pert
Set type: genes differentially expressed after treatment with a drug or compound
Resource: https://clue.io/

Up-regulated or higher (73):
- ABCC3 (ATP binding cassette subfamily C member 3)
- ACTN1 (actinin alpha 1)
- ACVR1 (activin A receptor type 1)
- AKAP12 (A-kinase anchoring protein 12)
- AKR1B10 (aldo-keto reductase family 1 member B10)
- APOD (apolipoprotein D)
- ATP9A (ATPase phospholipid transporting 9A)
- CALML5 (calmodulin like 5)
- CARD10 (caspase recruitment domain family member 10)
- CD58 (CD58 molecule)
- CD9 (CD9 molecule)
- CERS6 (ceramide synthase 6)
- CLTB (clathrin light chain B)
- COL1A1 (collagen type I alpha 1 chain)
- CST1 (cystatin SN)
- CTSB (cathepsin B)
- CTSD (cathepsin D)
- DDR1 (discoidin domain receptor tyrosine kinase 1)
- DSP (desmoplakin)
- DUSP6 (dual specificity phosphatase 6)
- EGR1 (early growth response 1)
- ENO2 (enolase 2)
- FAM50A (family with sequence similarity 50 member A)
- GCNT3 (glucosaminyl (N-acetyl) transferase 3, mucin type)
- GLRX (glutaredoxin)
- GPR137B (G protein-coupled receptor 137B)
- GPX2 (glutathione peroxidase 2)
- GREM1 (gremlin 1, DAN family BMP antagonist)
- HLA-DQA1 (major histocompatibility complex, class II, DQ alpha 1)
- HLA-DQB1 (major histocompatibility complex, class II, DQ beta 1)
- HSD17B11 (hydroxysteroid 17-beta dehydrogenase 11)
- IER3 (immediate early response 3)
- INHBA (inhibin subunit beta A)
- INHBB (inhibin subunit beta B)
- ITGA6 (integrin subunit alpha 6)
- ITGB5 (integrin subunit beta 5)
- ITPR3 (inositol 1,4,5-trisphosphate receptor type 3)
- LBH (LBH regulator of Wnt signaling pathway)
- LRP10 (LDL receptor related protein 10)
- MAP1B (microtubule associated protein 1B)
- MAPK13 (mitogen-activated protein kinase 13)
- MICAL2 (microtubule associated monooxygenase, calponin and LIM domain containing 2)
- MME (membrane metalloendopeptidase)
- MVP (major vault protein)
- NQO1 (NAD(P)H quinone dehydrogenase 1)
- NT5E (5'-nucleotidase ecto)
- PHLDA1 (pleckstrin homology like domain family A member 1)
- PHLDA2 (pleckstrin homology like domain family A member 2)
- PLAAT3 (phospholipase A and acyltransferase 3)
- PLPP2 (phospholipid phosphatase 2)
- PYGB (glycogen phosphorylase B)
- SATB2 (SATB homeobox 2)
- SCNN1A (sodium channel epithelial 1 subunit alpha)
- SERPINE1 (serpin family E member 1)
- SLC7A11 (solute carrier family 7 member 11)
- SPTAN1 (spectrin alpha, non-erythrocytic 1)
- SQSTM1 (sequestosome 1)
- SRC (SRC proto-oncogene, non-receptor tyrosine kinase)
- STK39 (serine/threonine kinase 39)
- TBC1D8 (TBC1 domain family member 8)
- TFPI (tissue factor pathway inhibitor)
- TGFBR2 (transforming growth factor beta receptor 2)
- THBS2 (thrombospondin 2)
- TM4SF1 (transmembrane 4 L six family member 1)
- TNFRSF12A (TNF receptor superfamily member 12A)
- TNFSF4 (TNF superfamily member 4)
- TPM1 (tropomyosin 1)
- TXNRD1 (thioredoxin reductase 1)
- UCHL1 (ubiquitin C-terminal hydrolase L1)
- VDAC1 (voltage dependent anion channel 1)
- VIM (vimentin)
- WT1 (WT1 transcription factor)
- YBX3 (Y-box binding protein 3)

Down-regulated or lower (49):
- NCF4 (neutrophil cytosolic factor 4)
- EFEMP1 (EGF-like fibulin extracellular matrix protein 1)
- SLPI (secretory leukocyte peptidase inhibitor)
- CLEC7A (C-type lectin domain containing 7A)
- SQLE (squalene epoxidase)
- SPARCL1 (SPARC like 1)
- ACKR3 (atypical chemokine receptor 3)
- INSIG1 (insulin induced gene 1)
- SKP2 (S-phase kinase associated protein 2)
- JCHAIN (joining chain of multimeric IgA and IgM)
- PI3 (peptidase inhibitor 3)
- LTF (lactotransferrin)
- HMGCS2 (3-hydroxy-3-methylglutaryl-CoA synthase 2)
- YME1L1 (YME1 like 1 ATPase)
- CYP51A1 (cytochrome P450 family 51 subfamily A member 1)
- MS4A6A (membrane spanning 4-domains A6A)
- LRIG1 (leucine rich repeats and immunoglobulin like domains 1)
- SCD (stearoyl-CoA desaturase)
- PID1 (phosphotyrosine interaction domain containing 1)
- QDPR (quinoid dihydropteridine reductase)
- IRF8 (interferon regulatory factor 8)
- LMO4 (LIM domain only 4)
- TMT1A (thiol methyltransferase 1A)
- MFAP4 (microfibril associated protein 4)
- MECOM (MDS1 and EVI1 complex locus)
- HMGCS1 (3-hydroxy-3-methylglutaryl-CoA synthase 1)
- ACAT2 (acetyl-CoA acetyltransferase 2)
- MSMO1 (methylsterol monooxygenase 1)
- FAM117A (family with sequence similarity 117 member A)
- SORL1 (sortilin related receptor 1)
- IDI1 (isopentenyl-diphosphate delta isomerase 1)
- TMEM47 (transmembrane protein 47)
- CXCL1 (C-X-C motif chemokine ligand 1)
- CSTA (cystatin A)
- FHL1 (four and a half LIM domains 1)
- DNAJA1 (DnaJ heat shock protein family (Hsp40) member A1)
- ADH5 (alcohol dehydrogenase 5 (class III), chi polypeptide)
- CCDC86 (coiled-coil domain containing 86)
- GPM6B (glycoprotein M6B)
- CORO1A (coronin 1A)
- MATN2 (matrilin 2)
- SLC1A3 (solute carrier family 1 member 3)
- TSPAN12 (tetraspanin 12)
- PTN (pleiotrophin)
- PCOLCE (procollagen C-endopeptidase enhancer)
- OLFM1 (olfactomedin 1)
- MCAM (melanoma cell adhesion molecule)
- PLTP (phospholipid transfer protein)
- DLK1 (delta like non-canonical Notch ligand 1)

Gene set: LJP007 HEPG2 24H-sirolimus-10
